# Etanidazole

Organism: Homo sapiens
Source: Enrichr library LINCS L1000 Chem Pert Consensus Sigs
Set type: genes differentially expressed after treatment with a drug or compound
Resource: https://maayanlab.cloud/sigcom-lincs/#/Download

Up-regulated or higher (245):
ABCC5, ACTB, ACTC1, ACTG2, ADGRE5, AGR2, AHR, AIM2, AK4, AKAP12, ALB, ALCAM, ALDH1A1, ALDH1A2, ANO1, ANXA10, ANXA3, AP1S1, APBB2, APOA2, ARHGEF3, ARID4B, ASCL1, ASPM, ATOX1,
ATP11B, ATP9A, ATXN1, ATXN7L3B, AZGP1, BATF3, BAZ2B, BEX1, BUB1, CALML5, CARHSP1, CARMIL1, CCNA2, CCNB1, CCNF, CCP110, CD200, CDC25B, CDC42, CDCA3, CENPF, CEP55, CKAP4, CLCA2, CLDN18,
CLIC1, CNN1, COG7, COL4A6, COPS7A, CRYBG1, CRYM, CST1, CST3, CTSE, CTSH, CYBA, DES, DHRS3, DHRS7, DHTKD1, DIO2, DLGAP5, DNTT, DUSP4, E2F2, EFCAB11, EIF5A, ELAVL4, ELF5,
ELOVL2, EMP2, F5, FABP7, FBP1, FBXO5, FCN1, FGF13, FIS1, FKBP1B, FKBP5, FRY, G3BP2, GABRP, GAD1, GALC, GALNT6, GATM, GNAQ, GREB1, GSTA1, GSTO1, HBB, HHEX, HJURP,
HMGCS2, HMMR, HOXC6, HOXD10, IGFBP2, IGFBP5, JPT1, KCNJ16, KCNN4, KIF11, KIF14, KIF18A, KIF20A, KIF5C, KLF6, KMO, KMT2A, KYNU, LASP1, LDB2, LMO2, LY6D, LYZ, MANSC1, MAOA,
MAP3K1, MAPK13, MARCKS, MEIS2, MGP, MKI67, MME, MNDA, MRPL42, MRPS16, MSMB, MUC5AC, MYOF, MYT1L, NBEA, NCAM1, NCAPD2, NCAPG, NCAPH, NDC80, NEBL, NEIL3, NEK2, NFIB, NME4,
NQO1, NR2F2, NRN1, NUSAP1, PBX1, PCP4, PDE4B, PDE8B, PDLIM3, PDZK1IP1, PEG3, PGC, PIR, PLAC8, PLIN2, PLIN3, PLK1, PLN, PPARG, PROM1, PSCA, PSME4, PSRC1, PTEN, PTPRN2,
PTTG1, PUM2, QPCT, RAB11FIP1, RAB25, RBP1, REXO5, RFC2, RNF128, RNH1, RPS4Y1, RRM2, RTN1, RUFY3, S100P, SCAMP1, SCG2, SCN3A, SERPINA3, SFRP1, SHOC2, SLC22A4, SLC24A3, SLC27A3, SLC5A6,
SLC6A14, SLK, SMYD2, SNAP25, SNX10, SOBP, SOX11, SP3, SPATS2L, SPC25, SPOCK1, STC1, STIMATE, SYT1, TACSTD2, TARP, TBC1D8, TBL1X, TESC, TF, TFPI, TGM2, TLK1, TM9SF3, TMEM255A,
TNFSF10, TPX2, TRIB2, TRIM14, TSPAN5, TTK, TUBB, TUBB2A, TUBB6, TYRP1, UBE2S, UGT2B28, WEE1, WIPF2, WNT5A, YWHAH, ZMYM2, ZMYND8, ZNF516, ZNF652

Down-regulated or lower (243):
AAMDC, ABCA8, ABCC3, ABCC4, ABCG1, ACAA2, ACKR3, ADAMTS1, ADARB1, ADIRF, ADO, AEBP1, AKAP9, AKR1B1, AKR1C1, AKR1C2, AKR7A2, AKR7A3, AMOTL2, ANGPT1, ANGPTL2, ANKRD11, ANPEP, AREG, ARNT2,
ASNS, ASS1, ATF3, AZU1, BCAM, BGN, BRD4, BST2, BTG3, CBS, CCL20, CCN2, CCN3, CCNE1, CD163, CDH17, CEACAM7, CEMIP, CFTR, CHAC1, CHI3L1, CHORDC1, CIAO3, CLCA1, CLEC1B,
CNN3, COL16A1, COL3A1, COL8A2, COMP, CPB1, CRISPLD2, CTH, CTSK, CXCL14, CXCL2, CXCL3, CXCL8, DAAM2, DAB2, DCN, DCTN6, DDAH1, DDR2, DNAJA3, DNAJB1, DNMT3A, DNTTIP2, DSP, DUSP2,
ECM1, EFNB2, ELN, ENGASE, EPB41L4B, EPHX2, EXOC1, EXT1, FADS3, FBLN1, FBXO2, FEZ1, FNDC3A, FST, FTH1, FUT1, G0S2, GADD45A, GAS6, GBP1, GBP2, GJA1, GLS, GOLIM4, GRAMD2B,
GREM1, HCLS1, HMOX1, HOXD1, HSPA1A, HSPA6, HSPA9, IER5, IFI27, IFI6, IFRD1, IKZF1, IL1B, IL6, IL7R, IMPA1, ITGB2, ITGB5, KIT, KLF13, KRT14, KRT16, KRT17, LAMB3, LDHB,
LEPROTL1, LGSN, LIF, LOXL1, LPAR1, LRRC15, LRRC8D, LTBP2, LUM, LYPLA1, MAP4K1, MCOLN1, METRN, MKNK1, MMP1, MMP2, MN1, MT1F, MT1H, MT1M, MT1X, MTRR, MXRA5, MXRA8, NBL1,
NBPF10, NDRG1, NECTIN3, NPC1, NR4A2, NRIP1, NVL, ODC1, PACSIN2, PCK1, PCOLCE, PCSK6, PDGFRA, PIK3CA, PIK3CD, PKM, PLEC, PLIN1, PLTP, PPBP, PRAME, PRDX2, PTGDS, PTGER4, PTGS2,
PTN, PTP4A1, RABGGTB, RALA, RARRES2, RCAN2, RCN2, RGS16, RGS2, RND3, RTN2, S100A2, SCPEP1, SDC3, SDCBP, SERPINE2, SERPINH1, SESN1, SFN, SGK1, SIK1, SLC12A7, SLC20A1, SLC25A14, SLC26A3,
SLC39A14, SLC7A5, SLCO4A1, SMC1A, SNAI2, SNAP23, SNX7, SPATA20, SPON1, SQSTM1, SRGN, SST, STAB1, STC2, SUPV3L1, TAGLN, TARDBP, TAX1BP3, TCIRG1, TENT4A, THBS1, TIMP2, TMEM184B, TMEM260, TNFRSF10B,
TOB1, TOX, TPP1, TPSAB1, TPSB2, TSC22D3, TSPAN3, TSPAN4, UGT2B17, UPP1, VCAM1, VPS4B, VPS72, VSIG4, XAF1, ZC3H12A, ZG16, ZNF395
